Organism: Homo sapiens
Source: Harmonizome dataset LINCS L1000 CMAP Signatures of Differentially Expressed Genes for Small Molecules
Set type: small molecule perturbation
Association: gene-small molecule associations by differential expression of gene following small molecule perturbation
Measurement: gene expression by L1000 assay

Increased expression (62):
- 1060P11.3
- ABCC3 (ATP binding cassette subfamily C member 3)
- AKR1B10 (aldo-keto reductase family 1 member B10)
- AKR1C1 (aldo-keto reductase family 1 member C1)
- AKR1C2 (aldo-keto reductase family 1 member C2)
- AKR1C3 (aldo-keto reductase family 1 member C3)
- AREG (amphiregulin)
- ASPH (aspartate beta-hydroxylase)
- ASS1 (argininosuccinate synthase 1)
- BEX4 (brain expressed X-linked 4)
- BIK (BCL2 interacting killer)
- CLU (clusterin)
- CSTA (cystatin A)
- DDIT4 (DNA damage inducible transcript 4)
- DDX3Y (DEAD-box helicase 3 Y-linked)
- EIF1AY (eukaryotic translation initiation factor 1A Y-linked)
- EML3 (EMAP like 3)
- F13A1 (coagulation factor XIII A chain)
- FCGBP (Fc gamma binding protein)
- FOSL2 (FOS like 2, AP-1 transcription factor subunit)
- GADD45A (growth arrest and DNA damage inducible alpha)
- GCLC (glutamate-cysteine ligase catalytic subunit)
- GPX2 (glutathione peroxidase 2)
- GRB7 (growth factor receptor bound protein 7)
- GSN (gelsolin)
- GULP1 (GULP PTB domain containing engulfment adaptor 1)
- HMGCS1 (3-hydroxy-3-methylglutaryl-CoA synthase 1)
- HMOX1 (heme oxygenase 1)
- JAG1 (jagged canonical Notch ligand 1)
- KDM5D (lysine demethylase 5D)
- KRT18 (keratin 18)
- KRT19 (keratin 19)
- MAN2B1 (mannosidase alpha class 2B member 1)
- MAOA (monoamine oxidase A)
- MAP1B (microtubule associated protein 1B)
- ME1 (malic enzyme 1)
- MLLT11 (MLLT11 transcription factor 7 cofactor)
- MMP7 (matrix metallopeptidase 7)
- MPZL2 (myelin protein zero like 2)
- MVP (major vault protein)
- NDRG1 (N-myc downstream regulated 1)
- NLGN4X (neuroligin 4 X-linked)
- OBSL1 (obscurin like cytoskeletal adaptor 1)
- PAM (peptidylglycine alpha-amidating monooxygenase)
- PIK3R3 (phosphoinositide-3-kinase regulatory subunit 3)
- PLTP (phospholipid transfer protein)
- PPIC (peptidylprolyl isomerase C)
- PRNP (prion protein (Kanno blood group))
- PSAP (prosaposin)
- PYGL (glycogen phosphorylase L)
- RAB13 (RAB13, member RAS oncogene family)
- RHOB (ras homolog family member B)
- S100P (S100 calcium binding protein P)
- SAT1 (spermidine/spermine N1-acetyltransferase 1)
- SLC12A2 (solute carrier family 12 member 2)
- SPON2 (spondin 2)
- TGFB1 (transforming growth factor beta 1)
- TRIM2 (tripartite motif containing 2)
- UBE2L6 (ubiquitin conjugating enzyme E2 L6)
- VLDLR (very low density lipoprotein receptor)
- YBX3 (Y-box binding protein 3)
- YPEL5 (yippee like 5)

Decreased expression (162):
TYMS, MAD2L1, MCM5, UBE2S, BUB1, MAGT1, AURKB, RPA3, NREP, MCM4, PLK4, NCAPG, PRC1, UBE2C, CDCA8, NEK2, PLK1, MYBL1, RNASEH2A, CKS1B, RACGAP1, RRM1, PRIM1, FGFR3, CENPF,
SMC4, FOXM1, PCLAF, KIF11, NPR3, ACSL3, ATAD2, SLC2A4RG, BLM, NUDT1, KIF18B, LIG1, NDC80, H2AX, LMNB1, KIF23, RAD51C, DHFR, KIF15, TROAP, LRIG1, NCAPH, KIF14, FANCI, CIT,
DSCC1, STIL, DCK, CDK1, HAT1, RFC3, TUBB, POLE2, DLEU1, ARMCX2, CKS2, CENPU, SMC2, ZWINT, SPC25, ERBB4, KNTC1, ASPM, ICMT, RFC2, PIMREG, DONSON, TAF5, STMN1, SUV39H1,
CHEK2, GINS2, PSRC1, NEMP1, RMI1, RAD51AP1, EBP, CENPM, MYBL2, FANCA, C6orf62, HMGB1, PTTG1, TMPO, FEN1, DNAJC9, TPX2, HJURP, DLGAP5, HMGB2, TOP2A, CDKN3, BIRC5, EXO1, NSD2,
PSPH, SKA1, CCNB2, CCNF, NCAPG2, OIP5, KIF20A, AURKA, RAD51, HMMR, CDC25A, MCM2, TK1, DEPDC1, ESPL1, CKAP2, SPDL1, SMC1A, CEP55, DBF4, CDKN2C, MCM7, BRCA1, MCM10, KIF2C,
SEPHS1, CENPS, E2F8, TACC3, GTSE1, KIF4A, CXCL12, CENPA, POLA2, RFC4, TRIP13, NUCKS1, CCNA2, NUP62, TTK, GINS1, CDT1, ASF1B, PSMC3IP, MKI67, ARL6IP1, SHCBP1, RFC5, CENPN, FBXO5,
CDC7, CDCA3, H4C3, SPAG5, VRK1, USP1, CDC6, DTL, SLC37A4, CDC20, DUT, PBK

Set: BRD-K31238592_-666_MCF7_24.0_h_10.0_um
